Gene set: Nr1i2 KO mouse GSE23780 sample 2165
Species: Mus musculus
Database: Enrichr library Gene Perturbations from GEO
Study: GSE23780
Set type: genes differentially expressed after knockdown, knockout, mutation or overexpression of the named gene
Resource: http://www.ncbi.nlm.nih.gov/geo/

Up-regulated or higher (302):
1110018N20Rik, 1700003E24Rik, 1700009J07Rik, 1700037N05Rik, 1700099I09Rik, 1700110I01Rik, 1700120B22Rik, 2310007J06Rik, 2310016G11Rik, 2410017I17Rik, 2700080J24Rik, 2700089I24Rik, 2810405F15Rik, 2810408B13Rik, 2900092D14Rik, 4833439F03Rik, 4930405D01Rik, 4930431F12Rik, 4930440C22Rik, 4930448N21Rik, 4930455H04Rik, 4930458D05Rik, 4930529C04Rik, 4930588G17Rik, 4930592I03Rik,
4930593A02Rik, 4930594C11Rik, 4933402J07Rik, 4933405O20Rik, 4933409F18Rik, 4933416E14Rik, 4933416M07Rik, 4933421I07Rik, 4933431J24Rik, 4933431M02Rik, 4933438K21Rik, 5330409N07Rik, Grp, 5730420F10Rik, 5730478J17Rik, 5830405M20Rik, 5930403N24Rik, 5930430L01Rik, 6720418B01Rik, 8430437O03Rik, 9230104K21Rik, 9230112J17Rik, 9430040K09Rik, 9430052A13Rik, A330001L22Rik,
A4galt, A730041O05Rik, A930018P22Rik, Abo, Acan, Ace, Ackr3, Adam3, Agtr1b, AI837181, AI844869, AK010878, Aldh1a3, Amn, Angptl8, Ankrd23, Ap3b2, Apob, Atoh8, Atp6v1b1, AU022138, AU022554, AW125324, B4galt2, BB144871,
BC016579, BC048671, Bcl6, Bmal2, Brip1os, C030023E24Rik, C030046G05, C76472, C77058, Calm4, Capza1b, Caskin1, Ccl5, Cd276, Cdk19os, Ceacam2, Cfap95, Chia1, Cib3, Ckap5, Ckmt1, Clec2g, Cmtm2b, Cox11, Creb3l1,
Crisp2, Cxcr2, Cyp17a1, Cyp19a1, Cypt1, D130052B06Rik, D18ERTD232E, D330013E07Rik, D3Ertd258e, D4Ertd199e, D5Ertd422e, D730001G18RIK, D7Ertd758e, D930023I05Rik, Ddx25, Defb41, Derl3, Dgki, Dnajc5g, Dqx1, Elf5, Elovl4, Epha4, Epx, Fam110a,
Fbrs, Fbxo2, Fbxo21, Fbxo41, Fbxo43, Fgf18, Fmr1nb, Foxl2os, Gabrr1, Gadd45g, Galnt14, Ghrl, Gjb3, Gjb4, GM10047, GM10114, Gm10575, Gm10700, Gm10785, Gm11627, Gm13112, Gm13446, Gm13483, Gm13889, Gm14198,
Gm15848, Gm15867, Gm19531, GM20269, Gm26553, Gm6176, Gm6225, Gm6607, Gm7582, Gm9856, Gm9861, Gm9899, Gnpda1, Gpc5, Gprin2, Gsx1, Gzmg, H1f9, Hoxb13, Hoxb5, Hoxb5os, Hoxb9, Hoxc13, Htr4, Igkc,
Il13, Il27ra, Il3, Ino80dos, Inpp5b, Itga6, Jazf1, Kcna5, Kcnc4, Kcnh5, Kcnj5, Kcnn3, Kif28, Klhl6, Klk1b7-ps, Krt15, Krt33a, Krtap17-1, L3mbtl3, Lce1h, Lcn9, Lipf, LOC100504841, LOC102633824, LOC493582,
Loxl4, Lrfn5, Lrrc4b, Lrrc75aos2, Lst1, Ly6m, Lyzl4, Fez1, Mbd3l2, Mfap4, Micall2, Mmp11, Mmp9, Mroh2a, Msantd1, Mtnr1a, Myo18b, Myom1, Nalf1, Napsa, Nccrp1, Ndufb1, Nlgn3, Nos2, Nr4a3,
Nudt17, Nxph4, Pcdhac1, Pde6b, Pdyn, Plch2, Pou1f1, Ppp1r3g, Prl3d2, Prl4a1, Prl8a1, Prl8a6, Prr23a3, Prtn3, Psph, Ptgdr2, Ptpn18, Rab26os, Rab42, Rasl10b, Rasl2-9, Rassf10, Rhox6, Ripply2, Rtl8c,
Cabp1, S1pr5, Scaf1, Scml2, Sgsm3, Sh2d1a, Sh2d4b, Slain1os, Slc35d3, Slc5a4a, Slco1a4, Smco1, Snap91, Sp3os, Spem1, Spink2, Srgap1, Sv2c, Svop, Tbx21, Tcl1b1, Tekt5, Tent5c, Tex38, Tex55,
Tfec, Timd7-ps, Tmem121, Tmem198, Tmem252, Tmem81, Tnni3, Tnnt1, Trim6, Tuba8, Tyms-ps, Ubqlnl, Urb1, Usp2, Vmn1r41, Vmn1r46, Wnt10b, Wnt7b, Xlr4c, Ypel4, Zan, Zdhhc12, Zdhhc19, Zdhhc23, Zfp36l2,
Zfp626, Zfp652

Down-regulated or lower (298):
1500035N22Rik, 1700008N17Rik, 1700012B07Rik, 1700018B08Rik, 1700018F24Rik, 1700030J22Rik, 1700056E22Rik, 1700061F12Rik, 1700066D14Rik, 1700128E19Rik, 1810062O18Rik, 2310015D24Rik, 2310039F13Rik, 2310075M01Rik, 2810049E08Rik, 2810404M03Rik, 3110037L02Rik, 3110039C02Rik, 3200001D21Rik, 4122401K19Rik, 4833406M21Rik, 4930412C18Rik, 4930420G21Rik, 4930453L07Rik, 4930455J16Rik,
4930521G14Rik, 4930528A17Rik, 4930578M01Rik, 4930579F01Rik, 4931412I15Rik, 4933402D24Rik, 4933406J10Rik, 4933417D19Rik, 4933417O13Rik, 4933430H06Rik, 5430402P08Rik, 5430427M07Rik, 5430430K15Rik, 5530400C23Rik, 5530400K19Rik, 5730458M16Rik, 6330437I11Rik, 8430434A19Rik, 9030407P20Rik, 9330179D12Rik, 9430030N17Rik, 9530082P21Rik, A930037O16Rik, AA409368, Abra,
Acot3, Acot5, Acsf3, Adam26a, Adgrv1, AI606473, Alox12b, Amtn, Ankrd13d, Ankrd55, Ankrd7, Ano3, Ano4, Apba2, Apol6, Armc12, Asb18, Asb9, AU015148, AW046457, B130020M22RIK, B130024G19Rik, B230369F24Rik, B3gnt4, BB086117,
BC027072, BC030308, BC100530, Bcas1os2, BE949265, Bud13, C77190, C77905, C78344, C79246, C79595, C79845, Cav3, Cby2, Ccdc112, Ccdc18, Cd33, Cdkn1a, Cdrt4, Cdx1, Ceacam14, Cep78, Cfap184, Cfd, Chodl,
Chrm1, Chrm4, Chrna2, Cic, Cited1, Clcn1, Cldn23, Clic3, Clxn, Cnga1, Cnn1, Ctrl, Ctsq, Cylc2, Cyp27b1, Cyp4a14, D030002E05Rik, D0Kist5, D10ERTD584E, D4Ertd669e, D530014G21Rik, D5Ertd525e, Dbx2, Dclre1c, Defa-rs12,
Defa31, Defa5, Defb13, Dhrs7c, Dkk2, Dmbt1, Dmbx1, Dok5, Dram1, E030011O05Rik, E130112N10Rik, E330012B07Rik, Ecel1, Enkur, Esr2, Fam217a, Fbln7, Fgf2, Fpr-rs3, Frem1, Gabrb1, Gapdhs, Gata3os, Gbx1, Gcnt3,
Gfap, Gja5, Glipr1l1, Gm12159, Gm13075, Gm15941, Gm16630, Gm16867, GM19818, GM20004, Gm20161, GM20213, Gm2769, Gm5107, Gm5142, Gm7854, Gp2, Gpr179, Gtf2a1l, Guca2a, Gucy1a2, H1f8, H2-T22, H2AFB1, Hid1,
Hoxd4, Hspa1l, Hyal5, Ifi27l2a, Igf1it, Igsf6, Impg1, Inpp5j, Ip6k3, Kazald1, Kcnh8, Kif26a, Kif2b, Kif4, Klhl35, Klra19, Krtap26-1, Lca5l, LOC100504226, LOC243676, Lonrf1, Lpar2, Lrcol1, Lrfn2, Ly6f,
Lyzl1, Mageb5b, Mamdc4, Map4k1, Marco, Matn4, Mcemp1, Moxd1, Mri1, Mrpl41, Ms4a10, Neat1, Nherf4, Nkpd1, Nkx6-2, Nkx6-3, Nlrp9b, Npb, Obox2, Onecut3, Orai2, Osbpl10, Otx1, Oxtr, Pcdh20,
Pcdhb19, Pcdhb4, Pcdhb5, Pdlim4, Pdzrn4, Pfn3, Pgbd5, Piwil1, Pla2g5, Pld6, Pls1, Pnldc1, Pou2f3, Ppp1r36dn, Prmt8, Prr18, Prr32, Prr35, Prss28, Prss42, Rab30, Rad9b, Rasgrf2, Rnase2a, Rnd2,
Rps16, Rpusd4, Saa2, Samd10, Scara5, Sec14l1, Sertad4b, Sit1, Slc18a2, Slc25a14, Slc28a3, Slc6a16, Slc6a5, Spata46, Spmap2, Srm, Syt5, Tanc1, Tas1r2, Tas2r119, Tbc1d10c, Tbc1d2, Tcf23, Tdrd1, Tex101,
Tex56, Tfap2e, Tmem18, Tmem98, Tmod1, Tmsb15a, Tnfsf13os, Tnmd, Tppp3, Trhr2, Trim67, Ubqln3, Upk1a, Vgf, Vmn2r1, Wdr64, Whr1, Wnt1, Xlr3b, Zfp296, Zfp423, Zfp458, Zfp936
